idoxuridine-1980
Homo sapiens, Harmonizome dataset CMAP Signatures of Differentially Expressed Genes for Small Molecules

Set type: small molecule perturbation
Association: gene-small molecule associations by differential expression of gene following small molecule perturbation
Measurement: gene expression by microarray

Increased expression (99):
SMARCD1 TIAM2 ACOT11 MZF1 CEACAM4 ITGA7 IDH3G ADORA2B SUGP1 PPP1R2 ENTPD1 PLEKHG3 AHNAK PRR34 ENPP2 EDC3 SARM1 NOP16 NCR2 SLC7A6 AVL9 PAK4 ATG13 SGK2 TRA
TRAC INPP5D ABLIM1 ATAD2 F11R TFAP4 KLK5 NEMP1 LAMP5 PRB1 TRIB2 BAD FBXW7 PDE1C SUGP2 PELI2 LPAR1 SEC31B CYLD GLRA2 CEL NQO1 KIAA0586 FAM3A ADAP1
BPTF ZNF821 ST3GAL4 SPHK1 CA2 RANBP1 FLNC SLC67A1 ABI2 CLTCL1 HTT FOS PDCL EPOR ADAM15 NUFIP1 STX1A TMPRSS6 GPSM3 HSPBAP1 TAF12 FBXO31 DTX4 CREB3 NT5DC2
RAD51D IGSF3 SLC22A14 ZMIZ2 ARG1 TYMP STC2 CRTC1 SIGLEC1 ATP6V0A1 SLC23A2 LBP WWC1 RBM12B TRAPPC14 GGA2 PDE4B EXT2 TFG BNIP1 CCR1 PARP16 ABCA2 NRGN

Decreased expression (98):
ITGAV PRPSAP2 DSN1 GCA JMJD1C ACYP1 YTHDF3 DPH2 RPL26 ANKRD10 HMG20A NIP7 NAA50 SUCLA2 HDAC9 ST3GAL5 H1-4 IL10RB SFMBT1 VPS39 TNFRSF1B MAD2L1 ARPC1A SPC25 CRYBG3
TMEM165 CDC73 METTL25B ATXN2 RBL1 THAP7 LIN7C CHUK CLK1 RPS17P5 SUZ12P1 CLPB SERPINB2 SREBF1 OSBP UBA3 SKI CENPQ TTC17 CLDN15 GOLPH3L IFT20 SIAH2 WDR82 MEX3C
PRELID3B RNF38 RPUSD2 ZFP30 ATP11B RMND1 HNRNPF TMEM184B AZI2 RAD51AP1 ZNF562 ZNF184 WDR46 INO80D FUBP3 TOB1 TRAPPC11 ACTL6A BATF HIRA ZXDC STAG3L1 CPOX SLC12A7 ATAD2B
LRCH3 SDHAF3 C1D FBXL14 MTR ARMCX5 CALCOCO1 NCAPH BIN2 SLC19A2 RBM47 CSGALNACT2 ZNF107 KCTD9 TAF15 MIS18BP1 ENTR1 ABCC4 DNA2 HIKESHI GMEB1 RINT1 RPAP3
